Organism: Rattus norvegicus
Source: Enrichr library TG GATES 2020
Set type: genes differentially expressed in rat or human cells and tissues after a compound
Resource: https://toxico.nibiohn.go.jp/english/

Genes (111):
- C8h11orf65 (similar to human chromosome 11 open reading frame 65)
- Cxcl1 (C-X-C motif chemokine ligand 1)
- Batf2 (basic leucine zipper ATF-like transcription factor 2)
- Rfc1 (replication factor C subunit 1)
- Cenpf (centromere protein F)
- Rbl1 (RB transcriptional corepressor like 1)
- Tnfaip3 (TNF alpha induced protein 3)
- H2az1 (H2A.Z variant histone 1)
- Rhob (ras homolog family member B)
- Tyms (thymidylate synthetase)
- Klf6 (KLF transcription factor 6)
- B4galt5 (beta-1,4-galactosyltransferase 5)
- Nr1i3 (nuclear receptor subfamily 1, group I, member 3)
- Ccng1 (cyclin G1)
- Plxnb1 (plexin B1)
- Spc25 (SPC25 component of NDC80 kinetochore complex)
- Decr1 (2,4-dienoyl-CoA reductase 1)
- Epb41l5 (erythrocyte membrane protein band 4.1 like 5)
- Lcn2 (lipocalin 2)
- Cyp4a1 (cytochrome P450, family 4, subfamily a, polypeptide 1)
- Cdca3 (cell division cycle associated 3)
- Syne2 (spectrin repeat containing nuclear envelope protein 2)
- Btg2 (BTG anti-proliferation factor 2)
- Pcp4l1 (Purkinje cell protein 4-like 1)
- Dctpp1 (dCTP pyrophosphatase 1)
- Espl1 (extra spindle pole bodies like 1, separase)
- Clec10a (C-type lectin domain containing 10A)
- Slc4a4 (solute carrier family 4 member 4)
- Dixdc1 (DIX domain containing 1)
- Kif22 (kinesin family member 22)
- Col8a1 (collagen type VIII alpha 1 chain)
- Sptan1 (spectrin, alpha, non-erythrocytic 1)
- Kif23 (kinesin family member 23)
- Slfn3 (schlafen 3)
- Mgmt (O-6-methylguanine-DNA methyltransferase)
- Mboat1 (membrane bound glycerophospholipid O-acyltransferase 1)
- Tacc3 (transforming, acidic coiled-coil containing protein 3)
- Tubb5 (tubulin, beta 5 class I)
- Plpp2 (phospholipid phosphatase 2)
- Stat3 (signal transducer and activator of transcription 3)
- Nuf2 (NUF2 component of NDC80 kinetochore complex)
- Cdk1 (cyclin-dependent kinase 1)
- Pclaf (PCNA clamp associated factor)
- Zfp688 (zinc finger protein 688)
- Tcf19 (transcription factor 19)
- TCPM1
- Spc24 (SPC24 component of NDC80 kinetochore complex)
- Mki67 (marker of proliferation Ki-67)
- Nrg1 (neuregulin 1)
- Ncaph (non-SMC condensin I complex, subunit H)
- Cyp4v3 (cytochrome P450, family 4, subfamily v, polypeptide 3)
- Mdm2 (MDM2 proto-oncogene)
- ZFP750
- Cks2 (CDC28 protein kinase regulatory subunit 2)
- Plce1 (phospholipase C, epsilon 1)
- Cenpn (centromere protein N)
- Cd276 (Cd276 molecule)
- Sqle (squalene epoxidase)
- Slc4a1 (solute carrier family 4 member 1 (Diego blood group))
- Vxn (vexin)
- Acot2 (acyl-CoA thioesterase 2)
- Kif11 (kinesin family member 11)
- Ect2 (epithelial cell transforming 2)
- Ets2 (ETS proto-oncogene 2, transcription factor)
- Dtl (denticleless E3 ubiquitin protein ligase adapter)
- Prkaa1 (protein kinase AMP-activated catalytic subunit alpha 1)
- Mgp (matrix Gla protein)
- Tor3a (torsin family 3, member A)
- Aoc1 (amine oxidase, copper containing 1)
- Ca8 (carbonic anhydrase 8)
- Top2a (DNA topoisomerase II alpha)
- Alox15 (arachidonate 15-lipoxygenase)
- Urad (ureidoimidazoline (2-oxo-4-hydroxy-4-carboxy-5-) decarboxylase)
- Fitm2 (fat storage-inducing transmembrane protein 2)
- Cenpw (centromere protein W)
- Pilra (paired immunoglobin-like type 2 receptor alpha)
- Smc2 (structural maintenance of chromosomes 2)
- L3hypdh (trans-L-3-hydroxyproline dehydratase)
- Cd300c2 (CD300C molecule 2)
- Rhoc (ras homolog family member C)
- Resp18 (regulated endocrine-specific protein 18)
- Usp1 (ubiquitin specific peptidase 1)
- Stil (STIL, centriolar assembly protein)
- Kifc1 (kinesin family member C1)
- Melk (maternal embryonic leucine zipper kinase)
- Adam8 (ADAM metallopeptidase domain 8)
- Cdkn1a (cyclin-dependent kinase inhibitor 1A)
- Stk17b (serine/threonine kinase 17b)
- Zfp367 (zinc finger protein 367)
- Plcxd2 (phosphatidylinositol-specific phospholipase C, X domain containing 2)
- Bcl3 (BCL3, transcription coactivator)
- Gstt3 (glutathione S-transferase, theta 3)
- Cdkn3 (cyclin-dependent kinase inhibitor 3)
- Sri (sorcin)
- Ccnd1 (cyclin D1)
- Tgif1 (TGFB-induced factor homeobox 1)
- Tnfrsf12a (TNF receptor superfamily member 12A)
- Mmp15 (matrix metallopeptidase 15)
- Anxa7 (annexin A7)
- Abcg8 (ATP binding cassette subfamily G member 8)
- Kank1 (KN motif and ankyrin repeat domains 1)
- Dut (deoxyuridine triphosphatase)
- Jag1 (jagged canonical Notch ligand 1)
- Arhgap11a (Rho GTPase activating protein 11A)
- Mybl1 (MYB proto-oncogene like 1)
- Casp4 (caspase 4)
- Nqo1 (NAD(P)H quinone dehydrogenase 1)
- Crybg2 (crystallin beta-gamma domain containing 2)
- Prlr (prolactin receptor)
- Chmp4c (charged multivesicular body protein 4C)
- Nusap1 (nucleolar and spindle associated protein 1)

Gene set: 7d LS
